Organism: Homo sapiens
Source: Harmonizome dataset LINCS L1000 CMAP Chemical Perturbation Consensus Signatures
Set type: small molecule perturbation
Association: gene-small molecule associations by differential expression of gene following small molecule perturbation
Measurement: gene expression by L1000 assay

Increased expression (294):
PDZD7, SEM1, SLC8A2, UNC13A, CORO1B, LHPP, DDX27, CPNE1, EGLN2, VPS11, LAX1, ACTR5, PIM2, KCNA10, UTP20, SULT4A1, TRPV5, PTPRN2, GNB1, ERGIC3, STIP1, SAE1, ARL2, IQCC, SCN2B,
SLC6A13, CDH15, UBE2S, AP2S1, CYP2W1, SIX5, CES1P1, MYF5, ABCB1, SLC28A1, CLSTN3, CFAP70, RPH3A, APC2, ADGRE3, GEMIN7, DLX2, PTPRN, NME3, NYX, CDK5R2, ELAVL3, CYSLTR2, CNPY4, ADRA2A,
LY6G6D, CDC42EP2, PDE6B, STAU1, BLK, MMP17, LIM2, RPL13A, RGS9, BTN2A3P, USP19, ENTPD2, ZNF444, TSEN34, CDKN2D, CCDC9, FXR2, UBE4B, EVX1, CCDC106, ZFHX2, VRK3, MYL10, CNPPD1, COX6A1,
RUSC1, SELP, SLCO2A1, SFXN3, LILRA3, RNLS, CIT, SYP, FAM182A, TLE6, WSCD1, MIS18BP1, PRKCZ, CLCN1, GSS, NKX2-8, ACE2, BSCL2, RTF2, MADCAM1, RHAG, FBXO2, MAP4, TMEM115, GIT1,
ADAMTS7, PPP2R5D, GDF2, PHF24, POU2AF1, ZNF197, MYOD1, NRIP2, IFIT3, CLIC1, RETREG2, GSK3A, CHST8, POMGNT1, SLF2, CORO2B, TMEM147, RAB35, CUTA, POFUT1, ADCYAP1, PSD, EIF2B4, DYNLRB1, CLDN6,
RIN1, TSR3, BDH1, SCGN, HRH2, NCDN, GP1BB, TNN, CCND3, ZNF556, POU2F2, AGAP2, TMCC2, NDUFS7, TPPP, P2RY14, MRPL44, ARPC1B, HMCES, TNFRSF10C, REEP2, CARTPT, SERINC3, ENDOD1, COX15,
PIH1D1, CENPO, STUB1, C8orf44, GABRD, KCNJ15, NEU2, EMD, LZTFL1, ATP2A3, UCP3, IKZF4, MX2, DNMT3B, P3H3, ABI3BP, CDK6, DDOST, KCNG2, DALRD3, NPVF, ABCB9, UBB, ABHD14A, LILRA4,
HNRNPUL1, IGF2-AS, CCL19, BABAM1, CD2BP2, SSNA1, RAB38, ASMT, MIR124-1HG, ANXA6, NOX5, LASP1, TBCE, MAPRE1, OR1F1, ZNF175, BRINP2, ADCY9, HS1BP3, EFNB2, LGALS2, AJAP1, GNL1, FLT3, GP1BA,
THAP3, MEGF9, GPR162, RAB8A, NFKBIL1, CNTN6, PGAP3, TCF15, MEOX1, CBFA2T3, ZNF787, KCNA5, NDUFS8, KLC2, MEF2D, GP5, NSD2, LTK, STK16, MYOG, ADCY8, MAG, ABLIM3, PPP6R3, UROS,
LDAF1, PARK7, INTS11, BBC3, CD160, STMN2, AAMP, SLC12A3, UBE2C, GBA3, DBN1, SCAND1, KIF1C, TRIM8, FXYD6, AAR2, IER2, TPD52L2, KIF3C, PTCD1, SLCO4C1, RITA1, ALDH3B1, TNK1, ARPC4,
MEPCE, PRMT1, SPTBN4, CHRNB2, PHTF1, DSN1, CLPTM1, BIRC7, HHIPL2, TSPAN4, CHPF, ITGA2B, FTL, SSUH2, LTBP4, GATAD2A, RBM19, FFAR3, SYMPK, RALY, PHC2, DAPK3, HBD, PIP4K2A, CNNM2,
FGF17, PPP1R15A, SYDE1, UGT2A3, RNF220, RASSF1, CELA2B, MTCH1, CHRNG, TUSC2, FIBP, ARL6IP4, SERPINI1, CD207, LSM4, RUVBL2, NPRL2, HCN2, ABCA2

Decreased expression (206):
GJA1, TSN, ZNF395, IGFBP3, IFI16, FBXL5, CLEC2D, SNX13, VPS54, PAN2, NDUFA6, HSD17B1, CAV2, NAA35, PGK1, KLHL12, DOCK4, PRRX1, PLEKHS1, CAMSAP2, GGA2, UBXN4, PCMTD2, AMIGO2, TMED10,
ZFPM2, PGAP1, PTPRF, AKAP11, VAMP7, NOAZFP, SEC24D, RFNG, CAAP1, RPL30, API5, FZD3, SAR1B, INHBB, TMX4, FMR1, SNX7, IKBKB, ETFDH, SRP9, SUN1, STAM2, ACD, CLK2, CIAO2B,
DYNLT1, ANKRA2, MRPS10, COASY, F12, EIF3E, SIRPA, PSMG1, SEC23A, PITPNB, IL1R2, PDE4B, EGLN3, CLPX, PSMB8, ANGPT2, C17orf75, PRELID3B, RO60, PTGES3, COMMD3, RARRES1, GATA4, AGL, IPO13,
RWDD2A, F5, IL1R1, LPIN1, HCN4, PTGS2, IL13RA2, TRAPPC13, EDC3, ABCG1, ZNF654, REV1, MSR1, KLHDC2, ZSCAN31, KLK10, HNRNPH1, APOL6, JAKMIP2, ATP5PB, PSMD5, MTREX, RAN, SEC24B, PPP1R1A,
PSMC6, OSBPL11, DMXL1, DCPH1, XPO1, TAB2, DGKA, SUCLA2, UBE2E3, NDUFA5, INSIG2, INVS, GRB14, NUDT11, ACTA2, TMPRSS4, GRK4, CABIN1, UBE2L6, ST13, ADAM9, PRSS16, LOC155060, FZD6, SAP30,
ANGPTL4, MMP19, DPYSL3, PTPRK, RPS3A, DENND1B, CCNC, CASP6, PPP1R3C, BCAP29, CEMIP, LRP12, ALDH5A1, BACH1, SNAI2, SMCO4, PKP2, CACNG1, CALB1, RGS17, CDC37L1, PER2, ATP11B, PCOLCE2, CAV1,
PIK3R5, VEGFA, ACYP2, ATAT1, UFM1, FPR3, ZDHHC17, TP53AIP1, TIA1, SUPT7L, NUP62CL, N4BP2L2, POM121L9P, TM2D3, LSP1, PAK6, ARNT2, DNMT1, NR0B1, SERINC5, NAA11, ENOSF1, EHF, ZNF778, HOXD3,
MCTS1, UBASH3A, GMNN, ARFIP1, TNNI3, ELOVL6, ATP10D, ERBIN, CAMK2N1, RPS4X, TCP11L1, CA9, NFATC2IP, EGR2, SIM2, PLAAT1, YTHDC2, VTCN1, ARL15, ODR4, TRIM22, RHCG, ITGA5, ASCC3, CSGALNACT1,
ROPN1B, HNRNPR, GTF2H2B, PHEX, PRAME, CCNT2

Set: BRD-K91548063
